Gene set: bacampicillin-4592
Species: Homo sapiens
Database: Harmonizome dataset CMAP Signatures of Differentially Expressed Genes for Small Molecules
Set type: small molecule perturbation
Association: gene-small molecule associations by differential expression of gene following small molecule perturbation
Measurement: gene expression by microarray

Increased expression (100):
AFF2 AHNAK AKAP5 ARHGEF2 ARTN ASTN1 ATN1 AVPR1A B4GALT1 BCL2L11 BICD1 C1orf116 CACNA1I CALML3 CAMKMT CDH6 CLCN4 COL4A3 DCTN1 DKKL1 EBF2 EFCAB11 EGR2 ERCC4 FAM149A
FBXO41 FGL1 GAL GAS7 GIMAP5 GIPR GPD2 GSPT1 GSTT4 H4C4 HAS1 HBE1 HDAC11 HTR6 IL36A IQCK ITPK1 ITPR3 IZUMO4 JAK2 KIAA0040 KLRD1 MAF MECOM MEP1B
MET MTCL2 MTCP1 MVB12B NEBL NRP2 NUP214 OSGEPL1 PAOX PHKG1 PICALM PPIAL4A PPP1R7 PRAMEF11 PRM2 RAG2 RAPGEFL1 RETN RETREG1 RNF6 SARM1 SCN2A SEMA4D SGCD SLC1A1
SLC1A4 SLCO3A1 SOSTDC1 SPATA6 SPRED2 SYT11 TACR1 TCEAL2 TCL6 TDRD1 TDRD12 TEF TFAP2C THBD THBS1 TMEFF1 TNFRSF1B TRPM1 TTLL1 UGT2B15 VEGFA YTHDC2 ZCCHC4 ZNF219 ZNF529

Decreased expression (99):
CAND2, SUZ12P1, INF2, CPEB1, C1QTNF1, RAC3, SNPH, MYO1F, TOP6BL, ADAMTS3, SCUBE3, KMT5A, TBX19, FBXL7, PCOTH, CES3, OVGP1, TUT1, GPATCH3, CARD8, LINC00597, FANCC, SULT1B1, USP19, GREB1L,
EVPL, B3GALT4, CA9, GUSBP3, ORAI3, TRAPPC14, STX5, FLCN, GTF2H2B, ADGRB2, ERO1B, ERMAP, STAG3L4, TRPV6, SLC20A2, ZNF580, SETD6, FAAP24, CLASRP, RUSC2, DDX60, ZNF214, HSPB8, SLC25A10, YPEL1,
MXRA8, HELZ, ATAD5, GPX2, SLC9A2, HOXB5, TEP1, SMAD7, FURIN, KIF3A, ZNF282, B4GALT2, C9orf40, RPL23AP32, CCNJL, PIM1, EEIG1, LSM14B, CTSO, TTC23, ERAP2, ZNF350, HDAC7, MDFI, P3H4,
RHOBTB2, TMEM120B, SH3BGR, PLEKHO2, GUCY1B2, ULK1, PRKX, SIRT6, ZNF197, APOL6, ALPK1, TMEM156, WNT10B, PLEKHM2, MTMR11, C14orf93, STON1, ZNF34, SAYSD1, NHLRC2, ERN2, IL4R, THRAP3, CNOT6
